Gene list: cystic fibrosis DOID-1485 mouse GSE769 sample 1058
Species: Mus musculus
Database: Enrichr library Disease Perturbations from GEO
Study: GSE769
Set type: genes differentially expressed in disease samples or models against controls
Resource: http://www.ncbi.nlm.nih.gov/geo/

Up-regulated or higher (312):
Nudt4 Sbds Timm23 Btg2 Pdha1 Muc1 Gpam Rxrb Rpl3 Eef1a1 Zfp598 Rpl34 Reg3g Eif3g B4galt1 Nrbp2 Mypop Cct7 Tbc1d15 Ppib H13 1810009J06Rik Actg1 Kng1 Ggh
Copz2 Retreg1 Mia2 Cuzd1 Eif3j1 Klk1b11 Dolpp1 Sel1l Plxnb2 Fkbp5 Vps51 Arfgap3 Rpl23a Rack1 Tmem131 Abcc3 Pdk4 Sat1 Rbm3 Errfi1 Rela Tbrg1 Ehmt2 Ddit4 Rpl7
Prom1 P2rx4 Pold2 Pofut2 Epn1 H1f0 Rab11fip5 Manf Psma6 Eif3m Llgl2 Galnt2 Rpl36 Rps5 Ptma Klk1b21 Mrpl52 Adcy6 Slc39a8 Btf3 Rpl19 Slc7a5 Acaa1a Edem2 Tmem259
Rps3a1 Ndrg1 Rpl18 Mrfap1 LOC67527 Saraf Rps17 Cyb5a Gm11353 Rpl10a Rps2 Ptp4a1 Rps7 Dnaaf10 Clu Ndfip1 Serinc3 Rpl6 Ang Atg13 Gm9222 Gm15772 Rpl13 Rps26 Vmp1
Cirbp Ctsl Cebpd Serpinb6a Lrg1 Mt1 Srsf6 Arpc4 Rpl37 Anp32b Mzt2 Pah Rps18-ps6 Atp13a2 Klk1b22 Cyp4a12b Slc6a9 Rnf167 Trmt2a Srsf2 Ankrd10 Pla2g12a Sumo3 Tmem176b Rps6
Surf4 C4a Cd63 Rpsa-ps10 Prdx1 Ube2l3 Reg3b Lrp10 Ifitm3 Zfand6 Rps27a Cyp2c39 Gpr162 Fgl2 Rpl21 Golph3 Xbp1 Por Lrrc59 Map1lc3b Mt3 Rplp1 Bzw2 Fkbp8 U90926
Dscaml1 Itih4 Pdcd4 Hadhb Gorasp2 Hnrnpd Slc39a4 Rnase4 Pcolce Wars1 Ssr3 Rab11b Hgfac Dnajc10 Itch Timm17b Rplp0 Hint1 Rps19 Sesn1 Mt2 Brk1 Cog6 Ell2 Ppp6r3
Col7a1 Eef2 Tob1 Slc3a2 Prss1l Fah Cyb561 Slc39a7 Ptger3 Mknk1 Hspa5 Rhou Psma3 Gm9292 Cp Rps15a Rpl27a-ps4 Flot1 Sypl1 Rpl37a Nek7 Zfp36 Ivns1abp Krtcap2 Sumo1
Pcyox1 Larp1 Krt18 Gng5 Morf4l1 Chmp4b Rpl22l1 Nupr1 Ly6e Gabarap Rpl8 Elf3 Acot1 Mcfd2 Reg3a Lypla2 Reg2 Lemd2 Tmem165 Slc25a17 Vars1 Msrb1 Klk1b1 Pcdha12 Rab5if
Gnmt Pnliprp2 Naca Pdk1 Pabpc1 Herpud1 Plcb1 Gclc LOC674800 Rpl10 Morf4l2 Tceal9 Ahcy Polr2l Imp3 Sec11a Dap Azin1 Prpsap1 Mrps18b Pigr Serpina1c Sec11c Golga4 Dnajb9
Gm6570 Tmed2 Itm2c B4galnt1 Rab9 Fth1 Vamp8 Atp1b3 Hsp90b1 Mcrip1 Dmbt1 Qdpr Stk40 Rps27rt Ifrd2 Rnasek AI506816 P4hb Hap1 Selenos Htt Supt5 Ginm1 Cd24a Sgk1
Galr3 Klk1 Nop10 Lifr Rps25 Igkv4-68 Rab3d Jtb Rps23 Serpina10 Ldha Plk3 Smim14 Rap1gap Rps28 Rpl27a Ppdpf Igf1 Ctdsp2 Egln2 Erh Txn1 Litaf Nadk Hsp90ab1
Wbp1l Arf1 Tmed3 LOC100043921 Sec61a1 Zfp706 Gadd45g Rps24 Rps3 Rps16-ps2 Sephs2 Srpra

Down-regulated or lower (288):
Amy2a5, Fn1, Dbi, Ins2, Mir686, Mcl1, C1qc, Col1a1, Krt36, Prss3b, Dcn, Spp1, H2bc4, Exosc4, Tln1, Sprr2i, Csde1, Gstm1, Mcrs1, Cpe, Ly6c1, Sptbn1, Arhgdib, Igkv4-91, Tmsb4x,
Sycn, Nudcd3, Gpr12, Sprr2j-ps, Pck1, Col6a3, Igkv4-72, Zg16, Orm1, Prss2, Ftl1-ps2, Fkbp2, Ndufb8, Gapdh, Fasn, Man2a1, Gal, H2-Q7, Mthfd2, Hadh, Ins1, Pcyt2, Cebpa, Col6a1, Hba-a2,
Cyc1, Ggnbp1, Chchd10, Uqcrq, Tff2, Itm2b, Ubap1, C3, Snx3, Iars1, Anxa5, Pim3, Lpl, Msn, Tent5c, Cat, H2-D1, Paqr7, Emp1, Bsg, Laptm5, Ifrd1, Reg1, C1qa, Bscl2,
H2-T18, Gnas, Atp5po, Try5, Csf1r-ps, Wbp1, Rarres2, Tle5, Reep5, Sparc, Tmem119, Mpp1, Rnf141, Cilp2, S100a11, Eng, H6pd, Vps72, Gm10221, Plac9, Npc2, Thrsp, Cel, Rabac1, Serpinh1,
Scd1, Psph, Acaa2, Ndufa3, LOC100046359, Anapc13, Tuba1c, Cbln1, Mgst1, Ero1b, Cela1, Ctrb1, Itgb1, Hba-a1, Gnai2, Jund, Cfd, Dusp2, Clps, Cd81, Col4a2, Il27ra, Gm2a, Zc3h3, Aoc3,
Rnase1, Snd1, Tpt1, LOC100044627, Copb2, Amy2a4, Ift88, Crip1, Ighv7-2, Chchd7, Sh3bgrl, B2m, Sft2d1, Tuba1b, Napa, Cidec, Tmem223, Rfc2, St3gal4, Prcc, Plk2, Tbxa2r, Pla2g1b, Plpp3, Usf2,
Klk1b9, Hspa1b, Igkv4-59, Irf2bp1, Cttn, Tmsb10, Tmem97, E330034G19Rik, H2-Q2, Psat1, Tspo, Ctrl, Ugdh, Col6a2, Bgn, Serping1, Gstp1, Sult4a1, Mid1ip1, Igkv6-23, Ahnak, S100a6, Tcn2, Rps11, Ighv1-54,
Ly6a, Fabp4, BC017643, Grcc10, Enpp2, Itpk1, Cav1, Aldh7a1, Erg28, Aco2, Actb, Dynll2, Gpx3, Sprr2e, Lrp1, Gas6, Cyp2e1, Srxn1, Uqcrh, Ctsh, Tmem68, Tradd, Lamp1, Pltp, Ergic3,
Ptms, Jarid2, Pld2, Pabpc4, Tax1bp3, Acta2, Gatm, Mrpl3, Cst3, Mpeg1, LOC100504882, Prp2, Atp6v0e2, GM19491, Med27, Mc3r, Cela2a, Hspa1a, Lgals1, Yipf4, Rpl41, Gstm3, Adipoq, Adgrd1, Klk1b26,
Gsn, Hp, Naxe, Tmem160, Ccnd3, Myadm, Clic4, Ifi27l2a, Igfbp6, Cavin1, Lyz2, Ybx1, Slc38a5, Nomo1, Jchain, Col3a1, Chchd3, Gamt, Apoe, Cdo1, Igkv4-58, Pnliprp1, Cckar, Fbln2, Limk1,
Ugt1a10, Matk, Apip, Pccb, Rsph1, Cd37, H2-Eb1, Ighm, Ppia, Aldoa, Add1, H1f2, Rgcc, Cd74, Cd164, Igf2bp2, Mgat1, Krtap3-1, Trim43b, Hamp, Gstt1, H2az1, Tmed10, Igkv4-70, Ctsd,
Shmt2, H2-K1, Try10, Retn, Ctss, Gpr50, H2-Aa, Igkc, Six5, Igkv4-55, Rpl5, Anxa2, Ca3
